Gene set: Markers Of Central Glial Substance In Myelencephalon PMID22996553
Species: Mus musculus
Database: Enrichr library HDSigDB Mouse 2021
Study: PMID:22996553
Set type: gene signatures collected for Huntington's disease research
Resource: https://www.hdinhd.org/

Genes (991):
Pfkfb2, Tekt3, Bin3, Bcl2l11, Glis3, Ift172, Scgb2a2, Tmem218, Enkd1, Pltp, Chst5, Lrp2bp, Slc47a1, Arl13b, Ccdc102a, Ints6l, Rbm43, Cdkl1, Syne2, Kif17, Lrrc71, Ppp1r16a, Abcc3, Gng12, Xpnpep3,
Rab36, Crb2, L3hypdh, Spice1, Myo5b, Dnajb13, Prok2, Dpysl3, Pon3, Gucy2f, Dcbld2, Anxa11, Gfpt2, Aebp1, Cspp1, Lratd2, Snapc1, Cfap298, Cstf3, Pard3, Rps6ka5, Atp2c2, Ptk7, Loxl3, Man1c1,
Tgif1, Dnah2, Sntb1, Oscp1, Rab40b, Ppp1r42, Zmynd12, Fhl1, Mylk3, Nxt2, Odad4, Tnfrsf19, Nid2, Cebpb, Cfap44, Sgms2, Nnmt, Tff3, Btc, Wdr90, Daw1, Crip2, Dnaaf5, Svep1, Erlin2,
Itgb4, Wdr35, Ifnlr1, Erich6, Maob, Ntn5, Ecrg4, Cyp39a1, Slc24a1, Slc7a11, Fbxw10, Ccdc136, Ak1, Stpg2, Ntf3, Pacrg, Trpc6, Dnai1, Mfap4, Dnah5, Col8a1, Iqgap2, Cep162, Iqch, Ttc21a,
Lrrc23, Rpgrip1l, Lca5l, Tmem108, Pi16, Rbm38, Cd36, Vwce, Pdgfc, Igfbp5, Emp1, Trim56, Bbox1, Pros1, Efcab11, Cfap73, Ccdc39, Phf21b, Scin, Fbxo15, St8sia1, Dnah1, Lrguk, Arx, Fam151b,
Mgst1, Ttc23l, Mlip, Enkur, Ace2, Nfatc2, Cby1, Odad1, Wdr27, Irf3, Il16, Cfap46, Nr4a3, Spef2, Ik, Plce1, Traf5, Slc39a12, Antxr2, Morn3, Cntrl, Spata6, Dlec1, Dnai4, Tekt1,
Rnase4, Srl, Loxl4, Samd15, Dnai2, Tmem231, Tgfb2, Ccdc121rt2, Ccdc33, Nek4, Pax6, Tnfrsf25, Tcf7l1, Ribc1, Odf2, Tom1l1, Insl5, Emid1, Syt17, Rbm24, Lrp11, Cep126, Stk36, Dram1, Gmpr,
Hnmt, Accs, Spa17, Acr, Stxbp4, Rasef, Jhy, Col16a1, Wdr86, Txnip, Lrrc18, Col5a2, Abca1, Frem1, Spag16, Cnpy4, Cubn, Lox, Ptpn3, Mdfic, Galnt3, Nek5, Galns, Cdk9, S1pr3,
Nsmf, Crispld1, Rgs22, Ankrd26, Ccdc8, Ehbp1l1, Dnah10, Cntln, Cfap184, Igfbp2, Elf4, Cyb5d1, Cdnf, Exph5, Mtmr11, Svopl, Dap, Heatr4, Plekha5, Ptpn21, P2ry1, Cd48, Tmem232, Ubxn10, Apom,
Itga11, Trdmt1, Mzb1, Foxj1, Arhgap18, Efcab12, Tigd4, Hk2, Ptgdr, Ruvbl1, Itgb3, Gja1, Dnaaf4, Ddah2, Hhipl2, Itgb5, Mlc1, Idnk, Nwd1, Tcf7l2, Tppp2, Col4a6, Cenpf, Catsper3, Slc25a35,
Clec18a, Gdpd2, Ccdc89, Rbm4b, Unc119b, Nfe2, Pamr1, Slc6a16, Plb1, Ankub1, Ppm1j, Tex9, Ift43, Cfap47, Smpd2, Cfap69, Celsr1, Eln, Lrriq1, Cnga4, Serpini2, Nsun6, Poglut3, Phex, Cep89,
Akna, Kcnmb2, Klhdc9, Pdlim3, Folr2, Tob2, Kcnip3, Dync2i1, Rilpl2, Echdc3, Deup1, Cftr, Fzd6, Smoc1, Iqcn, Sry, Bbs5, Rad9a, Kdm1b, Ttll3, Tstd1, Txlnb, Cntn3, Cetn2, Tmprss5,
Sbspon, Echdc2, Mycbpap, Rbp1, Cxcl16, Abhd15, Cfap52, Nme9, Plpp5, Msx1, Erich3, Drd1, Zdhhc23, F11r, E2f7, Rfc5, Slc23a1, Kif27, Dnph1, Msx2, Adig, Lca5, Ptprq, Ccdc17, Creb3l4,
Ift46, Bckdhb, Asb14, Slc2a10, Ltbp3, Plod2, Dnal1, Phf5a, Ccdc138, Spata18, Togaram2, Spag6l, Wls, Dhrs3, Spats1, Tomt, Lpar3, Fam161a, Rgl2, Tekt2, Erbb2, Lrrc74b, Ica1l, Atg9b, Hipk1,
Ift20, Psenen, Zmynd15, Intu, Tctn1, Pawr, Nr2f2, Lrrc66, Fmo3, Mok, Mindy4, Col6a2, Rhpn2, Wdr49, Plbd1, Mmrn1, Cerkl, Scml2, Fsip1, Ecm2, Efhb, Dnaaf1, Trim6, Ccdc148, Ttn,
Tmem234, Nr2f1, Ccdc191, Cfap45, Mak, Oxgr1, Tc2n, C1qtnf6, Uhrf1, Sfrp4, Slc1a3, Ift140, Dnah3, Alms1, Cldn4, Slc22a4, Pdia5, Mkx, Sncaip, Ddx17, Spon2, Plp2, Odad2, Ankrd45, Sh3pxd2b,
Dnhd1, Tbl1x, Katnip, C5ar1, Rassf9, Ttc8, Lrrc46, Ttll5, Myo5c, Drc2, Rgs12, Arhgap4, Lrrc34, Vwa3a, Ccno, Klhl41, Ccdc81, Mstn, Ccn1, Kcnj13, Rfx2, Tmem47, Anxa1, Foxa1, Pgm5,
Wdr73, Dynlt5, Bbof1, Gli2, Ntn1, Ift88, Krtcap3, Gon7, Mat1a, P3h2, Ccdc170, Wee1, Neb, Cabcoco1, Zmynd10, Sytl3, Stpg1, Ston2, Hey2, Kcnrg, Snx31, Tsga10, Vsig8, Tmem106a, Dnaaf3,
Myo7a, Allc, Rbks, Cfap91, Entpd7, Loxl1, Drc12, Dzank1, Tspan6, Eya1, Vwa3b, Nphp1, Tet1, Myb, Pask, Slc28a3, B3gat2, Tmco4, Slc17a8, Lztfl1, Efemp1, Tdrd1, B3gnt9, Spata6l, Pjvk,
Tnfrsf11b, Ankmy1, Slc16a5, Lrrc27, Zfhx2, Shroom3, Ppil6, Nek10, Dse, Rp2, Dnajc25, Abcc6, Coq8b, Cpvl, Ttc12, Ezr, Kctd15, Ankrd54, Flnb, Ubqlnl, Zc2hc1c, Rsph9, Cdc14a, Nek11, Col22a1,
Tmem220, Ubxn11, Spata17, Prdm5, Mycbp, Axdnd1, Armh1, Col6a1, Frmpd2, Cfap20dc, Flnc, Rcn1, Cfap263, Gpr135, Lrrc36, Lmntd1, B3glct, Baiap2l2, Satb2, Cep112, Gbp5, Kif15, Ankrd6, Nrg4, Derl3,
Sumo2, Bmpr1b, Tg, Colec12, Ribc2, Lrrc43, Casp7, Myof, Odad3, Cep41, Sftpd, Myo15b, Ralgps2, Wwtr1, Phyhd1, Cfap77, Il20ra, Rln1, Dmkn, Lypd1, Cib1, Morn2, Tmem270, Dnah9, Mapk15,
Tnni3, Piwil4, Lrrc56, Nme7, Lrrc37, St6galnac2, Mettl27, Armc3, Antxr1, Mttp, Stk11ip, Fam227b, Galm, Col28a1, Pofut2, Filip1, Ly6g6d, Mrap, Cpne2, Perp, Tnc, Kif24, Pttg1, Vangl1, Catsperd,
Smco2, Cfap74, Metrn, Rdh10, Runx1, Lama1, Rrm2, Usp43, Srgap1, Sox9, Cp, Dnali1, Hesx1, Amt, Eno4, Ropn1l, Rpe65, Cep83, Map3k19, Matn2, Fzd3, Tcf7, Cenpk, Zbbx, Nlrp14,
Igf2bp3, Cfap157, Marveld2, Gem, Nts, Stoml3, Kctd1, Agbl2, Tmem74, Morn5, Adgra3, Clhc1, Proca1, Sorbs1, Serping1, Glb1l, Chek2, Cc2d2a, Nsun7, Ndnf, Drc4, Ift74, Sync, Pgr, Col1a1,
Mks1, Cfap299, Zfp36l1, Grtp1, Ift81, Eri1, Cfap57, Cimap3, Riiad1, Spag17, Fbxo36, Fancc, Dynlrb2, Kansl1l, Fam81b, Fzd7, Saxo4, Cep164, Clic6, Slc44a5, Muc20, Neurl1b, Gpx8, Cimip2b, Drc5,
Trip6, Lpar4, Tdrp, Dido1, Rad51ap2, Rs1, Odf2l, Zfp3, Mid1, Kcng3, Sulf1, Tacc2, Mlf1, Col5a3, Syne1, Drc10, Mzf1, Selenbp1, Cfap54, Nes, Rsph14, Palmd, Nadk2, Nuak2, Ccdc146,
Efcab6, Cacng6, Pcsk4, Mns1, Vwa5b1, Adamts6, Cfap53, Uvssa, Capsl, Emx2os, Dync2i2, Zmat1, Ppp1r1b, Meig1, Dapk1, Dzip1l, Crip1, Smo, Tmem238, Pou5f1, Drc3, Nhlrc4, Nnat, Dydc2, Acadl,
Slain2, Vim, Syngap1, Iqub, Hkdc1, Map7d3, Rasa3, Fbln5, Dusp14, Mdh1b, Crb1, Saxo1, Fhad1, Cimip2c, Plxnb2, Fbxl13, Fstl1, Ift122, Foxp2, Gnrh1, Ift56, Dmd, Ankef1, Cfc1, Rdm1,
Paxbp1, Dnaaf19, Cmtm3, Spag8, Iqcg, Hydin, Pgam2, Col1a2, Ltbp1, Dnaaf2, Dydc1, Pbx4, Raver2, Eppk1, Tmem107, Ephx2, Lekr1, Rnf32, Cfap58, Saxo2, Veph1, Ift70a2, Proser3, Slc27a6, Chst15,
Nin, Tsnaxip1, Ttc29, Fank1, Plekha4, Ccdc13, Ccdc88c, Dnaaf6, Maml2, Col5a1, Naf1, Agr3, Ttll9, Nanog, Meis2, Ltf, Zfp91, Diaph3, Il5ra, Tph1, Cimap1b, Ccdc60, Armc2, Tead1, Pabpc1l,
Rpgr, Rarres2, Ttr, Tmem120b, Fbxw9, Adgb, Syt16, B3gnt5, Gas2l2, Stox1, Mamdc2, Abcc4, Drc8, Riox2, Rfx4, Cep95, Bmp6, Crip3, Dync2h1, Dync2li1, Cfap43, Cfap126, Tctn2, Gldc, Nedd1,
Ccdc30, Spata4, Mmp14, Catip, Hnrnpf, Ccn2, Sinhcaf, Ccl28, Barx2, Dnah11, Wdr31, Dnah6, Mob1b, Gabrg1, Haghl, Cab39l, Mipep, Drc7, Tekt4, Msi2, Gask1b, Pla2g4a, Boc, Rfx3, Dnai3,
Fabp7, Fgd3, Sox2, Katnal2, Caps2, Mgp, Cfap70, Noxa1, Plekha7, Calml4, Masp1, Bmp3, Per2, Actl6a, Sdk1, Chst9, Cnga3, Hoga1, Slc51b, Ppp1r36, Glb1l2, Musk, Doc2a, Pdpn, Nxf7,
Sod3, Tmem123, Tnfrsf10b, Ccna2, Cfap100, Ror2, Ccl5, Ak8, Nup62cl, Ift54, Saxo6, Spag1, Spata33, Rsph10b, Usp40, B9d1, Snhg10, Stk33, Gtf2ird2, Id4, Pard6b, Sspn, Tmod1, Cfap206, Setd3,
Prdm8, Slc51a, Patl2, Sntn, Vangl2, Wdr19, Katna1, Efhc2, Lrig3, Hhat, Ston1, Rgs9, Acss3, Cd109, Fam216b, Cdhr3, Hoatz, Ankrd31, Rsph4a, Slc16a9, Ybx3, Drc1, Akap14, C4b, C1qtnf5,
Ect2l, Dusp18, Rab11fip1, Ccdc15, Steap3, Kif6, Flacc1, Fas, Tppp3, Wnt16, Csgalnact1, Hspb8, Abi3bp, Ccdc190, Baiap3, Bco2, Il13ra2, Crlf1, Sapcd1, Col15a1, Agt, Rsph1, Oca2, Kcna5, Arhgap39,
Cibar2, Gpc4, Enpep, Col17a1, Dyrk3, Tmem190, Nkx6-1, Pstpip1, Cys1, Ssbp4, B9d2, Tpte, Efhc1, Marchf10, Eya4, Cfap300, Cep19, Atxn7l1, Folr1, Kcne1, Scn9a, Tmem67, Tmem138, Iqck, Tex26,
Tmc4, Ak9, Plch1, Adgrv1, Dnah12, Fam25a, Pyroxd2, Cfap61, Myo18b, Brca1, Wwc1, Ccdc74a, Hoxa2, Ccdc24, Ccdc181, Cep128, Mpdz, Rprml, Wdr54, Kif9, Igf2bp2, Slc15a2, Spaca9, Fam111a, Pced1b,
Ankfn1, Ppp1r12b, Pard3b, Nfatc1, Ppl, Inhba, Adcy8, Csmd3, Tdrd9, Ulk4, Il27ra, Ssbp3, Ackr3, Pih1d2, Cdkl3, Ak7
